betulin-3513
Homo sapiens, Harmonizome dataset CMAP Signatures of Differentially Expressed Genes for Small Molecules

Set type: small molecule perturbation
Association: gene-small molecule associations by differential expression of gene following small molecule perturbation
Measurement: gene expression by microarray

Increased expression (99):
MT1HL1, ABCC3, CTBP2, MT1E, SAMD9, MUC1, DDR1-DT, TYRP1, FSTL1, POU1F1, HDAC7, PPP1R15A, CRAT, BTRC, EIF3F, PDE3B, CAMK2B, GPR137, GOSR2, ATN1, MT1G, MT1X, TNFRSF11A, IPO8, SLC67A1-AS,
SPTLC2, PLXNB3, PXN, CLN8, NXPH3, CPQ, MST1, MT2A, TPSAB1, NRN1, APBB2, MAOA, SOX15, DTNA, ZNF329, ENO3, WIPF1, CYP2D6, NAA80, SDC2, RND1, FADS2, BRINP2, ARVCF, EML2,
IRF2BP1, PLEKHM2, PTPRM, IL11, IFT27, PSD3, AFAP1, DTX2P1-UPK3BP1-PMS2P11, C1orf54, ALDOB, CDC14A, PMFBP1, SLC30A1, MT1H, MARS1, SEMA6B, STRN, PDK4, GABBR2, ZBTB48, KMT2A, IBTK, RPS3A, KIT, MZF1,
EDA, ENTPD4, HEY2, ACADS, CD70, FGF2, PVR, PGAP3, SIX1, TNC, MT1F, ZER1, OR2B6, ICA1, CYLD, CATSPERB, TRIM15, ETV6, SWAP70, RELB, DDIT3, GSPT1, OVOL1, KAZALD1

Decreased expression (97):
- ACSF2 (acyl-CoA synthetase family member 2)
- ACTG2 (actin gamma 2, smooth muscle)
- AMDHD2 (amidohydrolase domain containing 2)
- AMT (aminomethyltransferase)
- ANKRD2 (ankyrin repeat domain 2)
- AOPEP (aminopeptidase O (putative))
- APOBEC2 (apolipoprotein B mRNA editing enzyme catalytic subunit 2)
- ARHGEF10L (Rho guanine nucleotide exchange factor 10 like)
- ASPHD1 (aspartate beta-hydroxylase domain containing 1)
- B4GALNT1 (beta-1,4-N-acetyl-galactosaminyltransferase 1)
- BAHCC1 (BAH domain and coiled-coil containing 1)
- BEGAIN (brain enriched guanylate kinase associated)
- BRPF1 (bromodomain and PHD finger containing 1)
- BTF3P12 (basic transcription factor 3 pseudogene 12)
- C10orf95 (chromosome 10 open reading frame 95)
- C22orf46P (chromosome 22 open reading frame 46, pseudogene)
- CDC42EP2 (CDC42 effector protein 2)
- CDK5RAP2 (CDK5 regulatory subunit associated protein 2)
- CHKB (choline kinase beta)
- CHML (CHM like Rab escort protein)
- CLDN15 (claudin 15)
- DVL1 (dishevelled segment polarity protein 1)
- EEF2KMT (eukaryotic elongation factor 2 lysine methyltransferase)
- EFNA3 (ephrin A3)
- EHMT1 (euchromatic histone lysine methyltransferase 1)
- EIF5A2 (eukaryotic translation initiation factor 5A2)
- EN2 (engrailed homeobox 2)
- FILIP1L (filamin A interacting protein 1 like)
- FLNC (filamin C)
- FOXN2 (forkhead box N2)
- GNAT2 (G protein subunit alpha transducin 2)
- HERC6 (HECT and RLD domain containing E3 ubiquitin protein ligase family member 6)
- HLA-DMA (major histocompatibility complex, class II, DM alpha)
- INPP1 (inositol polyphosphate-1-phosphatase)
- KCTD20 (potassium channel tetramerization domain containing 20)
- LIME1 (Lck interacting transmembrane adaptor 1)
- LINC03124 (long independently transcribed non-coding RNA 3124)
- LRP5L (LDL receptor related protein 5 like (pseudogene))
- LRP6 (LDL receptor related protein 6)
- LRRC37A2 (leucine rich repeat containing 37 member A2)
- LRRC49 (leucine rich repeat containing 49)
- LRRC61 (leucine rich repeat containing 61)
- LYRM9 (LYR motif containing 9)
- MACROH2A2 (macroH2A.2 histone)
- MAGEA6 (MAGE family member A6)
- MAP3K20 (mitogen-activated protein kinase kinase kinase 20)
- MMP2 (matrix metallopeptidase 2)
- NCALD (neurocalcin delta)
- NLRX1 (NLR family member X1)
- NT5DC3 (5'-nucleotidase domain containing 3)
- PALM (paralemmin)
- PALS2 (protein associated with LIN7 2, MAGUK p55 family member)
- PCDHA9 (protocadherin alpha 9)
- PCDHB3 (protocadherin beta 3)
- PCDHB8 (protocadherin beta 8)
- PEX26 (peroxisomal biogenesis factor 26)
- PIM2 (Pim-2 proto-oncogene, serine/threonine kinase)
- PLA2G4C (phospholipase A2 group IVC)
- PRODH (proline dehydrogenase 1)
- QSER1 (glutamine and serine rich 1)
- R3HCC1L (R3H domain and coiled-coil containing 1 like)
- RASL11B (RAS like family 11 member B)
- ROM1 (retinal outer segment membrane protein 1)
- RPAP1 (RNA polymerase II associated protein 1)
- RPL13P5 (ribosomal protein L13 pseudogene 5)
- RUSC2 (RUN and SH3 domain containing 2)
- SCARA3 (scavenger receptor class A member 3)
- SCD5 (stearoyl-CoA desaturase 5)
- SCML2 (Scm polycomb group protein like 2)
- SCRN3 (secernin 3)
- SERPINE2 (serpin family E member 2)
- SIRAL2 (SIR2 antiphage like 2)
- SKI (SKI proto-oncogene)
- SLC44A1 (solute carrier family 44 member 1)
- SLC47A1 (solute carrier family 47 member 1)
- SLC5A5 (solute carrier family 5 member 5)
- SLC9A8 (solute carrier family 9 member A8)
- STBD1 (starch binding domain 1)
- STXBP2 (syntaxin binding protein 2)
- TCHH (trichohyalin)
- TCP10L3 (t-complex 10 like 3 (pseudogene))
- TCTN2 (tectonic family member 2)
- TENT5C (terminal nucleotidyltransferase 5C)
- TGFB3 (transforming growth factor beta 3)
- TMEM121 (transmembrane protein 121)
- TMLHE (trimethyllysine hydroxylase, epsilon)
- TRIM66 (tripartite motif containing 66)
- TSGA10 (testis specific 10)
- TUBA3C (tubulin alpha 3c)
- TUBA3D (tubulin alpha 3d)
- UBQLN4 (ubiquilin 4)
- UPK3B (uroplakin 3B)
- VEGFB (vascular endothelial growth factor B)
- WDR25 (WD repeat domain 25)
- WLS (Wnt ligand secretion mediator)
- ZNF205 (zinc finger protein 205)
- ZNF37BP (zinc finger protein 37B, pseudogene)
